# LJP005 BT20 3H-NVP-BEZ235-0.12

Organism: Homo sapiens
Source: Enrichr library LINCS L1000 Chem Pert
Set type: genes differentially expressed after treatment with a drug or compound
Resource: https://clue.io/

Up-regulated or higher (34):
ABHD4, ALDH5A1, AMFR, ARID5B, CCN2, CDH11, CDKN1B, CHIC2, CHPT1, DEPP1, EGR1, ERBB3, ERO1A, GLDC, HSD17B11, ID4, MT1X, PDCD4, PSPH, PTPRZ1, RGS1, SCRG1, SERPINA3, SESN1, SFRP4,
SIRT3, SMAD3, STC2, TMT1A, TOP2A, TSPAN8, VNN1, WEE1, ZNF217

Down-regulated or lower (52):
CEACAM6 LUM CHGB CEACAM5 RGS5 CP MAT2A KRT6A DACH1 CAST DUT BEX4 GATA2 S100P TMEM176B RAB38 SERPINB6 DHRS9 KRT13 ENPP2 GRIA2 SDC1 LIMCH1 SLC16A7 IGFBP7
IVNS1ABP PTGDS MAL AMIGO2 CXADR PAPSS2 PNP LDHB NEBL OLFM4 CHST2 KCNK3 KLF4 CCNE2 SLC16A3 EHD3 STUB1 AOC1 S100A8 RARRES1 PECAM1 TCEAL9 QPCT SCD PTGER4
AQP3 CDC25A
